# K562 MESNA 100NM 24H

Organism: Homo sapiens
Source: Enrichr library Sciplex Drug Perturbation Signatures 2025
Set type: genes differentially expressed after treatment with a drug or compound
Resource: https://jaspar.elixir.no/

Up-regulated or higher (500):
KYAT3, RBPJ, CLIC1, ZCCHC7, OGA, ACSS2, ZC3H7B, MAP7, PDCD6IP, PHIP, BRINP3, TXNRD1, PUM1, ZNF638, HERC2, BDP1, EPS15, GOLPH3, ARHGEF3, ALDH16A1, PFKP, GNE, EVI5, CNKSR3, ZBTB20,
LMBR1, SON, PEX13, TSLIG1, GAB2, MYO9A, PNKP, TFG, MBOAT1, SHTN1, DEAF1, GMEB1, IP6K1, PARD3B, DDIT4, KDELR1, SPIRE1, TMEM156, CHEK2, PIGM, CMC4, UBXN4, GRB2, CDC73, TMEM69,
AEBP2, PHF14, PTK2, PKN1, H4C8, BMP2K, QSOX2, ACSM3, HERC4, PIBF1, ANLN, LYPLA1, NGLY1, TLK1, SMYD3, PDPK1, SLC35E3, ILF3, NEK8, ARHGAP6, DMD, PHGDH, VPS54, AHCYL1, CHD9,
LY6E, AVL9, GOLPH3L, FBXL20, SGMS1, SENP6, PLEKHA2, ILF2, CRPPA, P2RX1, PHTF2, NARS1, CDH12, MAML2, PHACTR2, MBNL1, PHC2, RABGAP1, MCU, TRPS1, MBTD1, SLC38A5, COQ5, MYO18B, BET1,
BRIP1, WDR45B, SLC38A2, SMG1, SUMO2, AKR1A1, TAOK1, SSBP1, STK24, NADK, TUSC3, EXOC6B, SET, ABL1, GDA, DNHD1, MACF1, SP3, CADM2, BTG1, RNF24, GPAT3, CHD4, HEATR5B, MYO19,
ITFG1, PHF20, MAPK14, TNKS, KNOP1, IL16, ZFYVE9, KIAA0586, RAB11FIP1, SH3BGRL, UBE2E1, AIG1, MED15, ZFAND3, COMMD1, R3HDM1, PLEKHA5, ADAM10, USO1, TUBGCP2, CARM1, ADGRB3, BCL2L13, ANKS1A, EFCAB14,
SMARCA5, PDSS2, RNF216, PSMA3, ARHGAP1, UBE2J2, TET1, ORAI2, SKAP2, YARS1, MPG, NF1, MYH10, ATXN2L, DYM, YIPF2, CHAF1A, PGRMC2, ZNF260, CDR2, PCED1B, ARHGAP21, MANBA, RSRP1, FLNC,
DHX36, ASXL1, TMEM87B, TMEM116, PHF21A, OSBPL3, AKAP10, KDM5B, FAM234A, PNISR, MAPKAPK2, RERE, HP1BP3, ATXN7L1, UBXN7, ACVR1, LCORL, MAP4, HADH, SLC30A9, POU6F2, SNX29, SSBP2, NR6A1, MAD1L1,
ABCC1, MACO1, LNPK, POC1B, ROBO2, ARMC10, UBE2H, PAPOLA, CLIC4, SDCCAG8, EDC3, TBL1X, SCFD2, MEGF9, EXOC6, ITGB5, DIP2B, SMAP1, LRIG1, WDR89, LSM14A, CD163L1, RSRC1, ADGRE5, CUX1,
SPACA6, CFAP70, USP42, BMAL2, UTP11, INSIG1, SAMTOR, CHLSN, MIB1, TGFBR1, RAB7A, RALGAPA1, SEM1, E2F6, TBCD, TAPT1, EIF3D, SORBS1, TUBA1B, LAPTM5, TNRC18, CPED1, ZMAT3, ZFR, RHOC,
KIF20B, ITPR2, INVS, TPD52L1, SLC2A13, ZNF467, ZNF804A, AMOTL1, WASF2, TIAM2, CDKAL1, AP2A2, ABCC4, WDPCP, TLE5, PRR14L, RAB3GAP2, FYCO1, GALE, CDK5RAP2, ANTXR2, HSDL2, NPAT, DOCK8, PLCL1,
PRKAR2A, KIFC3, CREB5, MASTL, UQCRH, PILRB, NUP153, TNIK, MTMR3, CLIP1, GANAB, SPATS2, KDM2A, WDR26, TYW1B, CNST, P2RX4, RCOR3, ATG5, ZNF445, GNGT1, DNAJC11, PARP4, FBXL4, GOLGA1,
PCSK6, MGAT5, CTSC, COA1, STX12, NRF1, RTN3, SFPQ, SEC24D, SEC13, SPPL2B, COG5, RNF217, MICALL2, RUSC2, CLASP1, PIAS1, RAP1A, DNAAF5, SRRM1, DYRK1A, SEL1L3, DPP3, PKN2, CAPZB,
ARFGEF1, HMBOX1, MEIOB, PTRH2, PBRM1, RPL10A, PI4KA, PMS1, IMMP2L, DAPK1, PLIN3, RBM5, ZMYM4, RPRD1A, ERBIN, ASH1L, MLLT10, AHI1, MYO1F, GTSF1, NOP58, EZR, POU2F1, PPM1E, ORC3,
TRNAU1AP, ARID2, SERPINA2, FYRD1, SCMH1, USP47, CORO1C, FBXL13, LMAN1, KCNQ5, TAX1BP1, SRSF4, DENND1A, ST6GAL1, SQSTM1, DNAJC7, SOAT1, IL12RB2, PDE8A, SF3A3, WDFY3, RAD18, ATP11B, KMT2E, UEVLD,
ELP4, WDR43, MAN1A1, MYO1D, GPC5, ADH5, RAB18, MED13L, EIF3B, NPEPPS, MFSD11, SLC38A9, EPB41, SIL1, YWHAE, ZNF235, ACAP2, RPL32, ARHGAP15, TTBK2, ZNF440, YTHDF2, KMT2A, KRIT1, ANKRD26,
PRKCE, AP2B1, AZIN1, RAPGEF1, RPS6KC1, MED13, MYCBP2, NSRP1, FAU, RCC1, ODF2, OPHN1, SMIM44, RAB31, CALN1, MAP3K10, KAZN, NECTIN2, TAF8, ACTR2, IPO9, PLD3, BLZF1, LIMA1, DEGS1,
GABRG3, SPRED2, RNF213, ZNF490, KIF2A, ZBTB44, SBF2, CDK19, CDC42BPA, NFX1, RASSF1, THRAP3, U2SURP, TMEM230, DYNC2I1, XPO5, DHCR7, ERC1, KIF13A, ARHGEF6, DNAJB14, NIPBL, BPNT1, DCAF1, LRRC69,
GNB1, SEC11A, CANX, SP100, PRRC2B, MFSD12, RBFOX2, SMARCC1, PDLIM5, FBXO42, TRIT1, CCDC125, IARS1, METTL8, CEP350, ORC5, IRF3, FAM91A1, NLK, HBG1, ZSWIM6, KIF5B, CRADD, SOS1, GALK2,
LTAP1, OXCT1, AGAP1, PFKFB4, NSD3, CASS4, TMEM267, RLF, UBR5, TRIM66, AURKAIP1, NUP88, HSCB, AARS1, MICU1, PRKDC, SELENOI, SSR3, SLC22A23, AGO3, RNMT, SAE1, UBXN2A, NCOA4, PIP4K2A

Down-regulated or lower (500):
DOCK11, COP1, TNFAIP8, MSN, TAF15, ACSL3, SETD2, RBBP4, UBA6, COX4I1, ATP2A3, UXS1, RPL35, RUNX1, EIF4G1, MYL6, TADA3, HNRNPM, RAP1B, LBR, RPS18, RPS19, ATXN2, NMU, CSE1L,
PACS1, RPS6, WWOX, MYO3B, LRRC61, LIN28B, SRPK2, NACC1, NBAS, ATG14, SLC25A37, DNAJC1, AHDC1, GSE1, COPB2, PTPN4, RNF4, SSR1, DHCR24, USP25, ATF7IP2, CDK6, N4BP1, ELOF1, TMEM135,
IMMP1L, PRPF40A, ZNF721, PRKCA, ZNF609, PUS7, ZDHHC14, PRKAR2B, KDM3B, PKP4, DIAPH1, UBA52, DNAJC5, SRSF3, RPL27A, NUSAP1, DLGAP3, TRIM27, SS18L1, UBP1, AP3B1, MTCL2, MAP4K5, PPP2CB, ATP13A3,
AMBRA1, IPO7, NAP1L4, WDR70, TRIM24, FBXW7, SMCHD1, STT3A, GNL1, DNPEP, PTEN, CPSF7, POLG2, MACROH2A1, LTN1, SUSD6, UBE2Z, XRCC5, STXBP5, GINS4, FANCD2, POLR3G, LTBR, SNAP29, RSBN1L,
IGF1R, CCT4, KNL1, POTEF, MAP2K1, NACA, SMG6, BCOR, MMS22L, ESF1, AK2, RPL30, RNF168, PANK3, IMMT, CARD11, GNAQ, B4GALT1, TOMM20, ARL15, TYW1, PTPRB, PTPRA, MAP3K14, SFXN5,
CENPP, WRN, ZXDC, RPS11, SENP5, AK1, RO60, BPTF, SCLT1, GATAD2A, TNFRSF10A, FANCC, PSPC1, EIF4G2, IARS2, RCOR1, SUPT6H, SLC3A2, CDK13, PPP1CA, UBA2, DDX46, UBR2, MBOAT2, JMJD1C,
TP53BP1, SNRPD2, NCAPD3, HADHA, CFDP1, IREB2, PSMB1, CNOT10, TIMM44, PICALM, CDC5L, NCAPG2, TFDP1, ATP5F1B, PCDH9, CCDC138, WSB1, SCAI, PPP2R5E, TMEM131L, SLC7A5, DCAF7, PPIL2, CWF19L2, TMEM43,
HSP90B1, LYRM4, UBE2K, PDE7A, PAK1IP1, SUCLG2, TRAPPC12, PPM1B, RPN2, SH3D19, WDR62, SLC38A1, ABL2, VIRMA, USP32, EIF3H, UBE2N, GDNF, MKNK2, HIPK2, TUBB6, HECTD4, PDS5A, PPP2R5C, MRPS18B,
ICE1, THADA, H3-3B, HBZ, ASAP1, FBXO11, DDHD1, PIK3CB, ZNF586, PDXDC1, TCF25, MRPL48, RPS17, ANAPC5, CFH, RASA2, ARHGEF12, MCM10, LRRFIP1, GPHN, MAPRE2, REEP3, TNPO2, RFWD3, INO80D,
RPS16, EFR3A, ESYT2, RPS7, FBXL17, RPS29, PAICS, ZNF785, NSD1, GRIN2D, MRPS25, TCF7L2, MUSK, GDI2, CRK, HIP1, TPGS2, PPIB, NCOA3, HSPD1, KDM4C, GABPB1, HBE1, CTBP2, SEPTIN6,
SATB2, GCLM, ILRUN, ELOVL6, UBE4B, PDSS1, MCM4, MTDH, TMEM245, NVL, PRKAG1, SCFD1, CCDC32, CLN6, PGPEP1, MKLN1, GRHPR, PPIG, ASH2L, CTPS1, RNPS1, SARS2, AGAP3, PRKAR1B, LIN9,
FN1, FTL, RANBP9, NUP160, PPIP5K2, IGF2BP3, FCHSD2, TFF1, RAB21, FAM20B, CHST11, NFATC3, TFDP2, NCK1, ANKRD27, SEMA4B, TMEM181, LOC112694756, MLH1, FBH1, RDH11, NSD2, AKAP8L, ITPRID2, DNM1L,
ARB2A, CYTH3, RTN4, LRP12, PDE3B, PUM3, TTI1, TMEM273, MTFR1, SFSWAP, SAP130, ENO1, SRPK1, RPLP1, MTHFR, FAM222B, RPL15, NR3C1, GPBP1L1, ZFPM1, TRPC4AP, PUM2, NUFIP2, PCNX4, UBN1,
KRT19, SPTLC2, WDFY2, RPL23, RHOBTB3, TJP1, GFM2, BCAT1, MTMR9, C2CD3, TIMP1, INTS6L, CXXC5, AHCYL2, PCNT, RPLP0, NT5C3A, TNRC6A, PDIA4, KHDC1, PMEPA1, ZYG11B, NCBP1, CLASP2, USP36,
RABEP1, RHEB, IFT88, ZRANB3, PSMD12, EGFL7, CR1L, ATM, EP300, DTL, TTC1, TAOK3, LRBA, SACK1A, CDK17, NFIA, TANGO2, AHCTF1, PRRC2A, DNAJC3, ZNF292, MDN1, TAC4, KLHL18, RNASE3,
CRKL, AP1G1, EEA1, RMND5B, RPL39, SCD, CELF1, GFM1, PIP5K1B, FAM171A1, NDUFAB1, USP7, RPL34, MAGI3, CCDC47, DHX9, HBG2, CKAP5, MAP4K3, ARHGAP11A, TAF1, LTBP4, LYN, WNK1, MND1,
ALG13, RNF138, TNPO3, DNASE1, IP6K2, DHX15, TRAPPC10, LDLR, MAML3, ABCA7, INO80, USP9X, PABPC1, SNX14, RHBDD2, KIF14, RPS2, KPNB1, TRIM33, STAT1, GAPDH, RPS14, STAT5A, TENM1, MRPS27,
CCDC88A, NKTR, SEPTIN9, KANSL1, UBE2D2, PSMD11, ZFPM2, NDUFB7, YWHAG, ARHGAP11B, TPP2, PFDN1, CHCHD3, RHOT1, CRTC3, NFATC2, ZNF789, RARS1, HEPH, CELF2, FGF13, KHSRP, NEK1, MRTFA, TUG1,
ZEB2, SLC35F5, TRAPPC9, RBM10, P4HA1, GALNT1, GFOD1, OPA3, PKIB, ROCK2, NSMAF, WDR33, SLC20A2, PHACTR4, METAP1, RPL12, CEP290, DIDO1, RPL18, TXNIP, PHYKPL, TGOLN2, EIF4B, TMEM39B, MAP4K4,
MKI67, KMT2C, MRPL13, CBX5, PARK7, MAP3K5, CHD8, FHIT, KRT8, FASTKD1, MCM9, TRAK1, DNAJB6, LRRC8B, NDFIP1, KTN1, LARP1, SLC12A2, RUVBL2, MTHFD1L, NRDC, CDC42, RBM19, GART, DOCK9
